Experiment: PAX5 SIRNA T47D HUMAN GSE79586 RNASEQ UP
Species: Homo sapiens
Database: ChEA3 benchmark signatures
Content: genes that go up after a single transcription factor is knocked out, knocked down or overexpressed (GEO study)

Genes (213):
ABCC5, ADAM9, AFF4, AGO2, ALCAM, ANKRD52, ANLN, AP2B1, AP2M1, API5, APLP2, APP, AREL1, ARF3, ARHGDIA, ARHGEF12, ARL6IP1, ATP1B3, ATP6AP1, ATP6V1B2, AVL9, BTG1, CALCOCO2, CALM2, CALM3,
CANX, CAPRIN1, CCDC47, CCDC6, CCNB1, CCND1, CCT3, CELF1, CHCHD2, CHORDC1, CKS2, CLDN4, CLIP1, CLTC, CLU, CRABP2, CSDE1, CSNK1A1, CTDSP2, CTNNA1, CTSA, CTSB, CTSD, CXXC5, CYB561,
DCP2, DICER1, DUSP3, DYNC1H1, EFR3A, EHD1, EIF1, EIF3CL, EIF4B, EIF4G2, ENAH, ERLIN2, ERMP1, ESR1, ESRP1, F11R, FAF2, FRS2, FTH1, FXR1, FZR1, GALNT2, GARS1, GHITM, GNAS,
GNS, GPAT4, GRN, GSN, GSPT1, H3-3B, HDGF, HNRNPM, HNRNPU, HNRNPUL2, HSP90AA1, HSP90B1, HSPA5, HSPA9, HSPB1, HSPB8, HSPD1, HSPH1, HYOU1, JAK1, JUP, KDM5B, KPNA2, KRT18, KRT8,
LAMP2, LAPTM4B, LIMA1, LIN28A, LRPPRC, LY6E, MAP6D1, MARCKSL1, MICB, MTRNR2L12, MUC1, MYBL1, MYH9, NAA50, NACA, NCOA3, NEK2, NEU1, NFE2L1, NHERF1, NHSL3, NPEPPS, NRBP1, NRIP1, OGA,
P4HB, PABPC1, PAPOLA, PARD6B, PDCD4, PDIA3, PLK2, PLOD2, POLR2A, PPP2CA, PRDX1, PRPF6, PRRC2A, PRSS8, PTGES3, PTP4A1, PTTG1, PTTG1IP, RAB14, RAB7A, RACGAP1, RACK1, RAD23B, RBBP7, RNASE1,
RPL23A, RPL32, RPL4, RPL5, RPL7, RPL7A, RPN2, RPS14, RTN3, RTN4, S100A11, SBNO1, SDC4, SEL1L, SENP2, SERP1, SHC1, SKP1, SLC11A2, SLC3A2, SLC40A1, SLC44A1, SLC7A5, SORL1, SOWAHA,
SPINT1, SPRYD3, SPTAN1, SQSTM1, SRPRA, SRRM2, STC2, STIP1, STMN1, SUN2, SYPL1, TIMP2, TM9SF2, TMBIM6, TMED10, TMED9, TMEM245, TMEM87A, TMT1A, TNKS2, TNPO1, TOP1, TP53I11, TP53I3, TP53INP1,
TXNRD1, UBC, VDAC1, WAC, WDR26, WNK1, WSB2, XYLT2, YAP1, YWHAZ, ZDHHC20, ZMAT3, ZNF385A
